Silenced gene: TMEM125
Species: Homo sapiens
Database: CM4AI KOLF21J CRISPRi Gene Perturbation Atlas, Harmonizome

Up-regulated genes (269):
ABCA10, ABCB1, ABL2, ACKR1, ACSM5, ADAM2, AGBL4, AHSG, AKR1B15, AMBP, AMDHD1, ANGPTL3, ANKRD30A, ANKRD30B, ANKRD39, APOC2, APOOL, ARHGAP20, ARHGEF15, ARPC3, ASGR2, ASIC4, ATP13A3, ATP13A5, BCORL1,
BDKRB1, BDKRB2, C19orf38, C2orf72, C4orf17, C4orf50, C6orf132, CALCB, CALHM3, CAMK1G, CAPS, CAPSL, CAVIN2, CCDC190, CCDC27, CCDC87, CD101, CD53, CD70, CD79B, CERS2, CFAP65, CFHR2, CH25H, CHRNB4,
CHST3, CHTF8, CLIP4, CLRN1, CNTNAP4, COL19A1, COXFA4L2, CPB2, CRHR1, CSGALNACT1, CSTL1, CTDSP1, CXCL1, CXorf58, CYP2C19, CYP2J2, DAO, DCAF12L2, DCAF4L1, DDX10, DDX53, DEFB105A, DLK1, DNAJB12, DNAJB4,
DNAJB7, DNTTIP2, DTYMK, DUXB, EDN3, EFCAB3, EFCC1, EGR2, ENTPD3, ERN1, EXTL1, EZHIP, F5, FABP1, FAM110D, FAM151A, FAM167B, FAM186A, FAM229A, FBLIM1, FBLN5, FBXL22, FERMT3, FMNL1, FNDC9,
FOXA2, FRG2C, GABRR1, GALR2, GFRA3, GJB1, GLB1L, GML, GNG5B, GPAT3, GPR75, GPRASP3, GREM1, GRIK5, H3-7, HIPK4, HLA-DOB, HMCN1, HSD3B7, IKZF3, IL1B, ISM2, ITFG2, ITGA11, ITGAD,
ITLN2, KATNB1, KCNH4, KCNJ10, KCNMB1, KLF9, KLHL1, KLRF1, KRTAP5-5, LANCL3, LGALS4, LRRC19, MAGED4, MAMDC4, MBOAT2, MCHR2, MICU2, MLIP, MLN, MPST, MSR1, MST1, MST1R, MYADML2, NCR3LG1,
NDUFA11, NIPAL4, NKX1-1, NLRP14, NOD1, NOL9, NPPA, ODAD1, OR2A1, OR2D2, OVCH1, P2RX7, PADI6, PAPOLA, PCDHA5, PCDHB12, PCDHGB3, PCNX4, PDE1B, PDE6G, PDE7B, PDZRN4, PFKFB1, PHC2, PHETA1,
PITX1, PKD2L1, PLA2G10, PLCL1, PLCXD3, PLEK2, PLEKHB1, PLXNC1, POLR2M, POLR3H, POU4F1, PPP2R1A, PPTC7, PRAP1, PRLHR, PRMT6, PRODH, PRR4, PSAPL1, PTK6, RAB11FIP2, RARG, RDH16, RNF227, ROBO4,
RPA4, RPL39, RPP40, RPS7, RRP12, RTN3, RUNDC1, S100A11, SAA1, SCGN, SEL1L2, SFTPB, SGK2, SIGLEC5, SLC22A7, SLC25A28, SLC25A45, SLC35A5, SLC43A1, SLC6A17, SLITRK1, SMIM36, SMKR1, SPACDR, SPATA31H1,
SPMIP10, SPTB, SSTR1, STOML3, STX11, SULT1A3, SYPL1, TCEA3, TECRL, TGFB3, TIE1, TIGD5, TM4SF19, TMEM100, TMEM132D, TMEM150B, TMEM183A, TMEM200C, TMEM81, TMIGD2, TMIGD3, TNFRSF6B, TNFSF9, TOX, TPBGL,
TRAPPC2L, TUBA3D, TXNDC2, UBR5, UCP1, USF1, VWC2L, WBP2NL, WDR38, WDR64, WIPI2, YIPF7, ZAR1, ZC3H12A, ZFP92, ZIC4, ZNF317, ZNF674, ZSCAN4
